Organism: Homo sapiens
Source: Harmonizome dataset Carcinogenome Chemical Perturbation Carcinogenicity Signatures
Set type: small molecule perturbation
Association: gene-small molecule perturbation associations by differential expression of gene following small molecule perturbation
Measurement: gene expression by L1000 assay

Increased expression (87):
- ABCC5 (ATP binding cassette subfamily C member 5)
- CHN1 (chimerin 1)
- GNAI1 (G protein subunit alpha i1)
- MOK (MOK protein kinase)
- PPARG (peroxisome proliferator activated receptor gamma)
- MINDY1 (MINDY lysine 48 deubiquitinase 1)
- ANO1 (anoctamin 1)
- PPP1R13B (protein phosphatase 1 regulatory subunit 13B)
- GSTZ1 (glutathione S-transferase zeta 1)
- STK10 (serine/threonine kinase 10)
- NR1H2 (nuclear receptor subfamily 1 group H member 2)
- PNKP (polynucleotide kinase 3'-phosphatase)
- CIAO3 (cytosolic iron-sulfur assembly component 3)
- INPP4B (inositol polyphosphate-4-phosphatase type II B)
- KCNK1 (potassium two pore domain channel subfamily K member 1)
- GPER1 (G protein-coupled estrogen receptor 1)
- HLA-DRA (major histocompatibility complex, class II, DR alpha)
- ADO (2-aminoethanethiol dioxygenase)
- GATA3 (GATA binding protein 3)
- SLC27A3 (solute carrier family 27 member 3)
- PRKCH (protein kinase C eta)
- VPS28 (VPS28 subunit of ESCRT-I)
- SLC75A1 (solute carrier family 75 member 1)
- E2F2 (E2F transcription factor 2)
- JADE2 (jade family PHD finger 2)
- EPHA3 (EPH receptor A3)
- DEFB126 (defensin beta 126)
- SSBP2 (single stranded DNA binding protein 2)
- ZFYVE21 (zinc finger FYVE-type containing 21)
- NSDHL (NAD(P) dependent 3-beta-hydroxysteroid dehydrogenase NSDHL)
- LOC122526780 (uncharacterized LOC122526780)
- PLSCR3 (phospholipid scramblase 3)
- CBFB (core-binding factor subunit beta)
- ST8SIA4 (ST8 alpha-N-acetyl-neuraminide alpha-2,8-sialyltransferase 4)
- HACD1 (3-hydroxyacyl-CoA dehydratase 1)
- SPTAN1 (spectrin alpha, non-erythrocytic 1)
- CETP (cholesteryl ester transfer protein)
- EGLN1 (egl-9 family hypoxia inducible factor 1)
- DAND5 (DAN domain BMP antagonist family member 5)
- GUK1 (guanylate kinase 1)
- CASP10 (caspase 10)
- MCRS1 (microspherule protein 1)
- SCRN1 (secernin 1)
- POLR2K (RNA polymerase II, I and III subunit K)
- SLC25A1 (solute carrier family 25 member 1)
- NPL (N-acetylneuraminate pyruvate lyase)
- FTSJ3 (FtsJ RNA 2'-O-methyltransferase 3)
- KANSL3 (KAT8 regulatory NSL complex subunit 3)
- DISC1 (DISC1 scaffold protein)
- NDE1 (nudE neurodevelopment protein 1)
- DRAM1 (DNA damage regulated autophagy modulator 1)
- XIAP (X-linked inhibitor of apoptosis)
- GNA13 (G protein subunit alpha 13)
- DOCK2 (dedicator of cytokinesis 2)
- ARL2BP (ARF like GTPase 2 binding protein)
- FABP4 (fatty acid binding protein 4)
- TXNL4B (thioredoxin like 4B)
- RRAGA (Ras related GTP binding A)
- SSTR4 (somatostatin receptor 4)
- TGFBR2 (transforming growth factor beta receptor 2)
- LRRC15 (leucine rich repeat containing 15)
- COL8A1 (collagen type VIII alpha 1 chain)
- BFSP2 (beaded filament structural protein 2)
- ITGA4 (integrin subunit alpha 4)
- GRK4 (G protein-coupled receptor kinase 4)
- MIS18BP1 (MIS18 binding protein 1)
- NIT2 (nitrilase family member 2)
- SH2D1A (SH2 domain containing 1A)
- HAUS7 (HAUS augmin like complex subunit 7)
- HOXC5 (homeobox C5)
- FBN1 (fibrillin 1)
- SSUH2 (ssu-2 homolog)
- NRBF2 (nuclear receptor binding factor 2)
- MCF2 (MCF.2 cell line derived transforming sequence)
- KRT34 (keratin 34)
- SLC17A9 (solute carrier family 17 member 9)
- VCPIP1 (valosin containing protein interacting protein 1)
- LOC128966601 (pyruvate dehydrogenase phosphatase regulatory subunit, mitochondrial-like)
- VILL (villin like)
- KCNJ15 (potassium inwardly rectifying channel subfamily J member 15)
- TXNIP (thioredoxin interacting protein)
- SHC1 (SHC adaptor protein 1)
- ELSPBP1 (epididymal sperm binding protein 1)
- STK32B (serine/threonine kinase 32B)
- PTOV1 (PTOV1 extended AT-hook containing adaptor protein)
- GTF3C5 (general transcription factor IIIC subunit 5)
- IFFO1 (intermediate filament family orphan 1)

Decreased expression (30):
PKIG, OXA1L, SMNDC1, DNTTIP2, LDHD, C2CD5, HSPB1, FASTKD5, ERC2, RNF167, FBXL12, NRIP1, TUBA4A, SETBP1, CFAP298, PPL, PUM1, VPS52, MAP2K5, CEP70, ARHGEF10L, EFNA3, PAMR1, IRF8, PHC1,
PSME2, HIVEP2, SNRPC, PTBP2, APOE

Gene list: CRCGN008_HEPG2_24H:K24
clofibrate 0.68 um perturbation at 24 h in HEPG2 (Carcinogenome)
